LJP005 BT20 24H-GSK-1059615-3.33
Homo sapiens, Enrichr library LINCS L1000 Chem Pert

Set type: genes differentially expressed after treatment with a drug or compound
Resource: https://clue.io/

Up-regulated or higher (57):
- APOE (apolipoprotein E)
- AZGP1 (alpha-2-glycoprotein 1, zinc-binding)
- BCL6 (BCL6 transcription repressor)
- CCDC28A (coiled-coil domain containing 28A)
- CCL5 (C-C motif chemokine ligand 5)
- CCN2 (cellular communication network factor 2)
- CDK19 (cyclin dependent kinase 19)
- CFB (complement factor B)
- CHI3L1 (chitinase 3 like 1)
- COL1A2 (collagen type I alpha 2 chain)
- COL6A3 (collagen type VI alpha 3 chain)
- CP (ceruloplasmin)
- CTSB (cathepsin B)
- CYTH1 (cytohesin 1)
- DKFZP586I1420 (uncharacterized protein DKFZp586I1420)
- EGFR (epidermal growth factor receptor)
- ENPP2 (ectonucleotide pyrophosphatase/phosphodiesterase 2)
- ERBB3 (erb-b2 receptor tyrosine kinase 3)
- ESR1 (estrogen receptor 1)
- FOXN3 (forkhead box N3)
- GLUL (glutamate-ammonia ligase)
- GPNMB (glycoprotein nmb)
- GREB1 (growth regulating estrogen receptor binding 1)
- H1-2 (H1.2 linker histone, cluster member)
- H2AC6 (H2A clustered histone 6)
- H2BC5 (H2B clustered histone 5)
- H2BC7 (H2B clustered histone 7)
- HECA (HECA ribonucleoprotein granule regulator)
- IFITM1 (interferon induced transmembrane protein 1)
- IGFBP1 (insulin like growth factor binding protein 1)
- IL1R1 (interleukin 1 receptor type 1)
- KIF20A (kinesin family member 20A)
- KRT15 (keratin 15)
- LGALS8 (galectin 8)
- NAV2 (neuron navigator 2)
- NIBAN1 (niban apoptosis regulator 1)
- PIK3IP1 (phosphoinositide-3-kinase interacting protein 1)
- PLIN2 (perilipin 2)
- PTGS1 (prostaglandin-endoperoxide synthase 1)
- RGS10 (regulator of G protein signaling 10)
- SCG5 (secretogranin V)
- SELENOP (selenoprotein P)
- SERPINF1 (serpin family F member 1)
- SOD2 (superoxide dismutase 2)
- SORL1 (sortilin related receptor 1)
- SOX4 (SRY-box transcription factor 4)
- SPARC (secreted protein acidic and cysteine rich)
- ST6GALNAC2 (ST6 N-acetylgalactosaminide alpha-2,6-sialyltransferase 2)
- STC1 (stanniocalcin 1)
- STON1 (stonin 1)
- TMSB15A (thymosin beta 15A)
- TMT1A (thiol methyltransferase 1A)
- TNFSF10 (TNF superfamily member 10)
- TRIM13 (tripartite motif containing 13)
- TSC22D3 (TSC22 domain family member 3)
- TXNIP (thioredoxin interacting protein)
- VTCN1 (V-set domain containing T cell activation inhibitor 1)

Down-regulated or lower (85):
COTL1, RBM3, NXN, MYBL2, TIMM13, PGAM1, PKM, PSMG1, NTRK2, TKT, HOXB7, FLRT3, S100A10, AHCY, ATG3, DCTPP1, CACYBP, RRAD, EIF5A, CSE1L, TPM1, RAN, GSTP1, C1QBP, PGK1,
GPM6A, ODC1, LAPTM4B, SLC75A1, ARPP19, PRDX4, CD24, MAGEA6, OLFM4, FLNA, FASN, CAV2, SNRPE, ANXA3, RPL26L1, FGFR2, CDC42, PYCR1, LIMCH1, PSMA7, S100P, NME1, NME4, PALLD, LPL,
HSPD1, MAGEA3, PRMT1, ID3, HSP90AB1, LGALS4, HOXB6, HSPA8, SKP2, UBE2E3, OAZ1, MRPL12, CSRP1, PON2, NPR3, UBE3C, HSP90AA1, TOX3, DAG1, TSPAN8, KRT18, ENO1, CDK4, COL5A1, HSPH1,
HSPE1, ME1, PTGES3, TYMS, AP2B1, CA2, PPA1, MFAP5, EBNA1BP2, ALDOA
